Organism: Rattus norvegicus
Source: Enrichr library DrugMatrix
Set type: genes differentially expressed in rat or human cells and tissues after a compound
Resource: https://ntp.niehs.nih.gov/drugmatrix/

Up-regulated or higher (291):
Abcb10, Abhd14b, Acaa1b, Acox1, Acox2, Acp2, Acsl1, Acsl4, Acyp1, Adh1c, Adtrp, Afg3l2, Agxt2, Ahcy, Aif1, Akr1c14, Akr1d1, Alas1, Alas2, Alb, Aldh6a1, Amacr, Ammecr1l, Anapc2, Aox1,
Apoa2, Apoe, Arl8b, Armc1, Arrdc2, Tat, Atp1b1, Atp2b1, Atp6v1h, Atrn, Avpr1a, Bet1, Btbd1, Btf3, Bzw1, C10h5orf15, C17h6orf62-ps1, C1qbp, C5l1, C9, Canx, Ccdc126, Ccdc47, Ccl6, Cd1d1,
Cd302, Cdc42, Cdc42ep4, Cdc50a, Cdo1, Cdv3l1, Ces1c, CES5, Chchd3, Chtopl1, Cideb, Cisd1, Cmpk1, Copa, Cp, Cpd, Cpne3, Creg1, Crot, Csde1, Ctsc, Ctsh, Ctss, Cxxc5, Cycs,
Cyp1a2, Cyp2c22, Cyp2c6, Cyp3a23-3a1, Ddx6, Desi2, Dmgdh, Uox, Dpyd, Dstn, Dus1l, Dusp3, Eef1b2, Eef1g, Efr3a, Egfr, Ei24, Eif4a1, Enc1, Enpp1, Enpp2, Ephx2, Esd, F5, Fabp7,
Fah, Fahd2a, Fbl, Fetub, Fmo1, Fmo3, Fmo5, Ftcd, Furin, Gc, Gda, Glul, Gstm1, Gsta3, Hacl1, Hao2, Herpud1, Hmgn1, Hnrnpa1, Hnrnpf, Hnrnpk, Hnrnpm, Hsd17b6, Hspa13, Hspa8, Ifngr1,
Igfbp3, Il6r, Il6st, Insig2, Ipo7, Itih4, Ivns1abp, Kat2b, Kdelr1, Kdelr2, Klf15, Klf9, Klkb1, Kynu, Lamp1, Lamp2, Lcat, Lmbrd1, LOC679725, Lrp6, Lrrc57, Ltn1, Lypla1, Lyve1, Maf1,
Magt1, Mat1a, Med25, Mfsd2a, Minpp1, Mrfap1, Msl2, Mst1, Mtarc2, Mtch2, Mtdh, Mxd4, Ncln, Ndfip1, Ndufb5, Net1, Nit2, Npm1, Nr0b2, Nudt4, Orm1, Osbpl9, Otc, Oxr1, P4ha2,
Pacc1, Paxx, Pcbp1, Pck1, Pdia3, Pdia4, Pdpk1, Pemt, Pfkfb1, Pgam1, Pgrmc1, Pitpnb, Pkdcc, Plau, Plekhf1, Plg, Plpp3, Pnpla2, Polg2, Ppcs, Ppp1cc, Ppp1r3c, Ppp2r1b, Prkaa2, Prph,
Psmd11, Psmd12, Psmd4, Pttg1ip, Pum3, Qki, Rad23b, Ranbp1, Rdh16, Retreg1, Retsat, RGD1563521, Rheb, Rnaset2, Rpl10a, Rpl12, Rpl18, Rpl23, Rpl6, Rps11, Rps19, Rps20, Rps6, Rpsa, RT1-Da,
Rtl8a, Sar1b, Sc5d, Sccpdh, Sds, Sec22b, Secisbp2l, Selenoi, Serpina3c, Serpina3n, Serpind1, Serping1, Slc14a1, Slc16a1, Slc25a33, Slc27a2, Slc2a2, Slc37a4, Slc40a1, Slc4a4, Slco1a1, Snrpel1, Sparc, Srrm2, Srsf5,
Ssr3, Stat3, Sult1a1, SULT1C1, Sult1e1, Sumo3, Swi5, Sypl1, Tcp1, Tfrc, Tgoln2, Thada, Timm8a1, Tm4sf4, Tmed2, Tmed7, Tmem150a, Tmem38b, Tnfaip1, Tnfrsf9, Tob2, Tollip, Tsku, Ttn, Txndc12,
Txnip, Ube2b, Ubxn6, UGT1A6, Ugt2b15, Usp2, Vdac2, Vrk3, Wbp1l, Ybx1, Zeb1, Zfand6, Zfp189, Zfp354a, Zfp638

Down-regulated or lower (309):
Aadat Abcb11 Abcc6 Acaa2 Acadl Acads Acadvl Acat1 Acly Acss2 Adora3 Adra2b Akap4 Akr1a1 Akr7a3 Alad Aldh3a2 Amfr Ang Apcs Apoa1 Apoa5 Arf5 Arhgef19 Asgr1
Asgr2 Asic3 Atp5f1c Atp5f1d Atp5mc1 Atp5mc2 Atp5mf Atp6v0b Baat Banf1 Bkgd Bri3 Bsg C13h1orf115 C3 C4bpb Capn15 Cars1 Cavin3 Cdh1 Cept1 Chmp5 Chpt1 Chst10 Churc1
Cib1 Cib2 Cisd3 Cmbl Copb2 Cops6 Copz1 Cox14 Cpn1 Cstb Cxcl12 Cyp2f4 Cyp3a18 Cyp4f6 Cyp51 Dapk1 Dcxr Ddc Decr1 Degs1 Depp1 Dhrs1 Dhrs3 Dhtkd1 Dio1
Ebp Echdc2 Eci3 Ehhadh Enpp3 Ephx1 Erlin1 F10 Faap24 Fabp1 Fads1 Fads2 Fasn Fbxo9 Fbxw5 Fcna Fdft1 Fez2 Fkbp11 Fth1 G0s2 Gadd45a Gadd45gip1 Gamt Gbe1
Gcgr Gch1 Gchfr Gclc Gclm Ghdc Glod5 Glyatl2 Gmppa Gnmt Grhpr Grpel1 Gsr Gsta2 Gstt3 Gucy1b2 Guk1 Gys2 Haao Hadh Hcfc1r1 Hhex Higd2a Hmga2 Hp
Hrg Hsd17b10 Hsd17b2 HSD3B Hspb3 Iah1 Ibsp Icam1 Idi1 Immt Inhbe Isca2 Itih3 Jade1 Kank1 Kcna2 Khk Pnp Kmt2b Ldha Ldhal1 Lgals8 LOC100125365 LOC120101643 LOC120102456
Lrp1 Ltap1 Macrod1 Mag Manf Map2k5 Map4k3 Mdh2 Me1 Mgat3 Mgat4b Mgst1 Micos10 Mif Mmp2 Mpc1 Mpnd Mrpl15 Mrpl32 Mrpl41 Mrpl43 Mrps23 Mrps33 Mrps5 Mrps7
Msmo1 Msrb1 Mtarc1 Mvd Mvk Ndufa3 Ndufa5 Ndufb11 Ndufb8 Nedd4 Nfe2l2 Ninj1 Nipsnap1 Nlgn2 Nme2 Npc2 Nptxr Nr1h3 Nr1h4 Nrep Nsdhl Nubp1 Nudt7 Nupr1 Oaf
Osgin1 Pabir1 Pah Park7 Pbld1 Pccb Pdia5 Pecr Perp Pfdn1 Pfdn5 Pgap6 Pgk1 Phpt1 Pigr Pklr Plbd1 Plekhb1 Pmvk Pnrc1 Pc Polr2i Pon1 Popdc2 Ppp4r3a
Prdx1 Prelid1 Psmb10 Psmb3 Psmb4 Psmb7 Psmd13 Psmd2 Psme1 Psme4 Pts Puf60 Pxmp2 Rack1 Ran Rarres2 Rbm8a Rbp1 RGD1565157 Rnase4 Rnls Rpl39 Rps10 Rps15 Rps17
Rrbp1 Sars1 Scn4a Sdhb Selenbp1 Selenop Selenow Sephs2 Serp1 Serpina10 Serpina3m Sert1 Shfl Shmt2 Sigmar1 Slc10a1 Slc19a2 Slc22a1 Slc22a7 Slc25a25 Slc25a30 Slc39a4 Slc39a8 Slc66a2 Slc6a13
Slpi Smad5 Smpd1 Snx2 Sod1 Stac3 Stard10 Stmp1 Tacr1 Tagln2 Tbca Timm10 Tmem14c Tmem205 Tmem256 Tmem97 Tmub1 Tram1 Tsen34 Tspan31 Tst Txn1 Txndc15 Ugdh Upb1
Uqcc2 Uqcrh Urah Use1 Vps29 Vps51 Vtn Yipf1 Zfp36l1

Gene list: Progesterone-164 mg/kg in Corn Oil-Rat-Liver-0.25d
